HDACi 106 Changed Genes In Heart Of WT Mice GSE10745
Homo sapiens, Enrichr library HDSigDB Human 2021

Study: GSE10745
Set type: gene signatures collected for Huntington's disease research
Resource: https://www.hdinhd.org/

Genes (116):
CAV1 TIMP1 MCM5 CD79B CIRBP LBH RETNLB LTBP2 SLC25A22 GRM1 FXR2 MYBPHL STARD10 LTF FSTL1 SRRM2 GCHFR SMOC1 ITGBL1 LCN2 NUDT4 CYP4F2 DES FCMR CYP4F3
ENDOD1 MLANA NUPR1 RGS7 NPPA FCRLA UCP3 LY6D PRRC2A PODN RBP1 GUCY1A1 MRPS6 CCN4 GJA5 BCAT2 S100A8 CYP4F11 URAHP JUNB ZNF579 DCT ZNF521 ADAMTS2 IRGQ
CTSK DYNC1H1 AEBP1 AKAP1 C2 CLEC1B TGFB1I1 SART1 PER2 ARHGAP9 OLFML2B H2AC8 SNAI3 RC3H2 KCNJ3 SCX UBE2G1 TMEM223 TRIOBP ACTA2 VIM MPIG6B GNG2 CXCL14 AP3S1
DKK3 CYP4F12 TREML1 FGF12 SLC1A4 WT1 PGLYRP1 ZFP91 HTRA4 MAP1B ANGPTL4 LGALS3 MYL7 ITGA2B MFAP5 SLPI SOCS2 H2AC7 CMTM8 PLS3 IL33 GPX3 IGFBP7 SULF1 ZFP36
ADAMTS19 DDC TPM2 TGOLN2 COQ10B MYL4 ANGPT1 TMEM94 CNKSR3 BGN COL16A1 S100A9 H2AC4 IL1B STBD1 UHRF1
